Organism: Homo sapiens
Source: Harmonizome dataset CMAP Signatures of Differentially Expressed Genes for Small Molecules
Set type: small molecule perturbation
Association: gene-small molecule associations by differential expression of gene following small molecule perturbation
Measurement: gene expression by microarray

Increased expression (100):
- RUNX1 (RUNX family transcription factor 1)
- CACNG1 (calcium voltage-gated channel auxiliary subunit gamma 1)
- CA1 (carbonic anhydrase 1)
- ATN1 (atrophin 1)
- TNNC2 (troponin C2, fast skeletal type)
- MAPK8IP3 (mitogen-activated protein kinase 8 interacting protein 3)
- PDE3A (phosphodiesterase 3A)
- FBXO41 (F-box protein 41)
- NDUFAF5 (NADH:ubiquinone oxidoreductase complex assembly factor 5)
- SCNN1A (sodium channel epithelial 1 subunit alpha)
- TP53I11 (tumor protein p53 inducible protein 11)
- PDE4A (phosphodiesterase 4A)
- ANK1 (ankyrin 1)
- HMGA1 (high mobility group AT-hook 1)
- CACNA1I (calcium voltage-gated channel subunit alpha1 I)
- GRM4 (glutamate metabotropic receptor 4)
- PECAM1 (platelet and endothelial cell adhesion molecule 1)
- IGLJ3 (immunoglobulin lambda joining 3)
- PLAT (plasminogen activator, tissue type)
- SAFB2 (scaffold attachment factor B2)
- PTAFR (platelet activating factor receptor)
- SFTPB (surfactant protein B)
- ELK3 (ETS transcription factor ELK3)
- ICAM5 (intercellular adhesion molecule 5)
- CNKSR2 (connector enhancer of kinase suppressor of Ras 2)
- SIRPA (signal regulatory protein alpha)
- CALML3 (calmodulin like 3)
- RB1 (RB transcriptional corepressor 1)
- FGF22 (fibroblast growth factor 22)
- KERA (keratocan)
- GH1 (growth hormone 1)
- PRIM2 (DNA primase subunit 2)
- NCOR2 (nuclear receptor corepressor 2)
- HSPB6 (heat shock protein family B (small) member 6)
- ZNF280A (zinc finger protein 280A)
- ROPN1B (rhophilin associated tail protein 1B)
- RERE (arginine-glutamic acid dipeptide repeats)
- LDB3 (LIM domain binding 3)
- MINK1 (misshapen like kinase 1)
- DOK4 (docking protein 4)
- MYH14 (myosin heavy chain 14)
- CWH43 (cell wall biogenesis 43 C-terminal homolog)
- TYR (tyrosinase)
- PTGDS (prostaglandin D2 synthase)
- KCND3 (potassium voltage-gated channel subfamily D member 3)
- FBXW10B (F-box and WD repeat domain containing 10B)
- HCFC1 (host cell factor C1)
- RPS4Y1 (ribosomal protein S4 Y-linked 1)
- BCL2L1 (BCL2 like 1)
- FOLH1 (folate hydrolase 1)
- SOX2 (SRY-box transcription factor 2)
- VPS53 (VPS53 subunit of GARP complex)
- ATP11A (ATPase phospholipid transporting 11A)
- MMP25 (matrix metallopeptidase 25)
- DUOX1 (dual oxidase 1)
- ZFHX3 (zinc finger homeobox 3)
- PCDHA5 (protocadherin alpha 5)
- APOC1 (apolipoprotein C1)
- TRMT1 (tRNA methyltransferase 1)
- MTA1 (metastasis associated 1)
- EFNB1 (ephrin B1)
- TAPBPL (TAP binding protein like)
- SRF (serum response factor)
- TNS4 (tensin 4)
- RGS12 (regulator of G protein signaling 12)
- GREB1L (GREB1 like retinoic acid receptor coactivator)
- MEGF8 (multiple EGF like domains 8)
- DMXL2 (Dmx like 2)
- LRRN2 (leucine rich repeat neuronal 2)
- ARHGDIA (Rho GDP dissociation inhibitor alpha)
- EMID1 (EMI domain containing 1)
- DUSP1 (dual specificity phosphatase 1)
- TEX13B (testis expressed 13B)
- COX6A2 (cytochrome c oxidase subunit 6A2)
- GRK5 (G protein-coupled receptor kinase 5)
- HLA-DQA1 (major histocompatibility complex, class II, DQ alpha 1)
- DNAJB12 (DnaJ heat shock protein family (Hsp40) member B12)
- ANGPTL2 (angiopoietin like 2)
- SCNN1B (sodium channel epithelial 1 subunit beta)
- RABEP1 (rabaptin, RAB GTPase binding effector protein 1)
- IL1R2 (interleukin 1 receptor type 2)
- KCNS1 (potassium voltage-gated channel modifier subfamily S member 1)
- SEC14L2 (SEC14 like lipid binding 2)
- INTS15 (integrator complex subunit 15)
- MMP17 (matrix metallopeptidase 17)
- SORBS3 (sorbin and SH3 domain containing 3)
- CD40 (CD40 molecule)
- ARID5A (AT-rich interaction domain 5A)
- GAD2 (glutamate decarboxylase 2)
- TRIM3 (tripartite motif containing 3)
- MAP3K19 (mitogen-activated protein kinase kinase kinase 19)
- NNMT (nicotinamide N-methyltransferase)
- GNAQ (G protein subunit alpha q)
- IRF4 (interferon regulatory factor 4)
- RARG (retinoic acid receptor gamma)
- CCNP (cyclin P)
- PXN (paxillin)
- TUBB7P (tubulin beta 7 pseudogene)
- SLC2A11 (solute carrier family 2 member 11)
- CACNB1 (calcium voltage-gated channel auxiliary subunit beta 1)

Decreased expression (97):
- EDC4 (enhancer of mRNA decapping 4)
- ATAD5 (ATPase family AAA domain containing 5)
- GRPR (gastrin releasing peptide receptor)
- SLC31A1 (solute carrier family 31 member 1)
- MOXD1 (monooxygenase DBH like 1)
- EIF2S3 (eukaryotic translation initiation factor 2 subunit gamma)
- GLDC (glycine decarboxylase)
- ULBP2 (UL16 binding protein 2)
- WDR43 (WD repeat domain 43)
- CEMIP2 (cell migration inducing hyaluronidase 2)
- ASB13 (ankyrin repeat and SOCS box containing 13)
- CNDP2 (carnosine dipeptidase 2)
- ASH1L (ASH1 like histone lysine methyltransferase)
- ZNF230 (zinc finger protein 230)
- SERINC5 (serine incorporator 5)
- PDP1 (pyruvate dehydrogenase phosphatase catalytic subunit 1)
- BTBD8 (BTB domain containing 8)
- RPS6KA3 (ribosomal protein S6 kinase A3)
- H1-3 (H1.3 linker histone, cluster member)
- ST3GAL5 (ST3 beta-galactoside alpha-2,3-sialyltransferase 5)
- PUS7L (pseudouridine synthase 7 like)
- PBLD (phenazine biosynthesis like protein domain containing)
- LMO7 (LIM domain 7)
- NID2 (nidogen 2)
- POMT2 (protein O-mannosyltransferase 2)
- RP2 (RP2 activator of ARL3 GTPase)
- DHX38 (DEAH-box helicase 38)
- ZNF432 (zinc finger protein 432)
- SPIN1 (spindlin 1)
- ANAPC10 (anaphase promoting complex subunit 10)
- DNAJC3 (DnaJ heat shock protein family (Hsp40) member C3)
- PDZK1 (PDZ domain containing 1)
- IDI2-AS1 (IDI2 antisense RNA 1)
- MTHFD2L (methylenetetrahydrofolate dehydrogenase (NADP+ dependent) 2 like)
- NUTF2 (nuclear transport factor 2)
- SNX16 (sorting nexin 16)
- NUBPL (NUBP iron-sulfur cluster assembly factor, mitochondrial)
- YIPF1 (Yip1 domain family member 1)
- SEC22A (SEC22 homolog A, vesicle trafficking protein)
- IL33 (interleukin 33)
- MACF1 (microtubule actin crosslinking factor 1)
- UTP20 (UTP20 small subunit processome component)
- SPATS2 (spermatogenesis associated serine rich 2)
- PLA2G12A (phospholipase A2 group XIIA)
- DEPDC1 (DEP domain containing 1)
- FAM8A1 (family with sequence similarity 8 member A1)
- NPY1R (neuropeptide Y receptor Y1)
- RASSF1 (Ras association domain family member 1)
- FAM204A (family with sequence similarity 204 member A)
- PPT2 (palmitoyl-protein thioesterase 2)
- FCGRT (Fc gamma receptor and transporter)
- DDX6 (DEAD-box helicase 6)
- RPS14P3 (ribosomal protein S14 pseudogene 3)
- DNAAF2 (dynein axonemal assembly factor 2)
- GSTT1 (glutathione S-transferase theta 1)
- OXR1 (oxidation resistance 1)
- CCNT1 (cyclin T1)
- IFI44L (interferon induced protein 44 like)
- PRKX (protein kinase cAMP-dependent X-linked catalytic subunit)
- LINC00597 (long independently transcribed non-coding RNA 597)
- SMG1 (SMG1 nonsense mediated mRNA decay associated PI3K related kinase)
- NHLRC2 (NHL repeat containing 2)
- ADAMTS1 (ADAM metallopeptidase with thrombospondin type 1 motif 1)
- MXD3 (MAX dimerization protein 3)
- CFAP44 (cilia and flagella associated protein 44)
- DCAF13 (DDB1 and CUL4 associated factor 13)
- AMIGO2 (adhesion molecule with Ig like domain 2)
- IFI6 (interferon alpha inducible protein 6)
- NUPR1 (nuclear protein 1, transcriptional regulator)
- KCNJ2 (potassium inwardly rectifying channel subfamily J member 2)
- PRKAB2 (protein kinase AMP-activated non-catalytic subunit beta 2)
- TAGLN3 (transgelin 3)
- RRAGB (Ras related GTP binding B)
- CLDN14 (claudin 14)
- PTBP2 (polypyrimidine tract binding protein 2)
- TAF15 (TATA-box binding protein associated factor 15)
- NMB (neuromedin B)
- MAGOHB (mago homolog B, exon junction complex subunit)
- H4C3 (H4 clustered histone 3)
- LMNB1 (lamin B1)
- LPGAT1 (lysophosphatidylglycerol acyltransferase 1)
- TTF2 (transcription termination factor 2)
- METTL25B (methyltransferase like 25B)
- ALPK1 (alpha kinase 1)
- DBF4B (DBF4B-CDC7 kinase regulatory subunit)
- CDIPT (CDP-diacylglycerol--inositol 3-phosphatidyltransferase)
- TAF13 (TATA-box binding protein associated factor 13)
- ZBTB3 (zinc finger and BTB domain containing 3)
- TEDC2 (tubulin epsilon and delta complex 2)
- DNAJC7 (DnaJ heat shock protein family (Hsp40) member C7)
- USP27X (ubiquitin specific peptidase 27 X-linked)
- MIS12 (MIS12 kinetochore complex component)
- GATC (glutamyl-tRNA amidotransferase subunit C)
- PRR4 (proline rich 4)
- NR3C2 (nuclear receptor subfamily 3 group C member 2)
- NFIX (nuclear factor I X)
- MAGEA6 (MAGE family member A6)

Gene list: flumetasone-4272
